Gene set: LJP008 HEPG2 24H-mocetinostat-0.37
Species: Homo sapiens
Database: Enrichr library LINCS L1000 Chem Pert
Set type: genes differentially expressed after treatment with a drug or compound
Resource: https://clue.io/

Up-regulated or higher (72):
- CRISPLD2 (cysteine rich secretory protein LCCL domain containing 2)
- HSPA6 (heat shock protein family A (Hsp70) member 6)
- TMC5 (transmembrane channel like 5)
- SORD (sorbitol dehydrogenase)
- BHLHE41 (basic helix-loop-helix family member e41)
- LRP10 (LDL receptor related protein 10)
- MXRA5 (matrix remodeling associated 5)
- CYP1B1 (cytochrome P450 family 1 subfamily B member 1)
- MICAL2 (microtubule associated monooxygenase, calponin and LIM domain containing 2)
- COL1A1 (collagen type I alpha 1 chain)
- PDK4 (pyruvate dehydrogenase kinase 4)
- DUSP6 (dual specificity phosphatase 6)
- POSTN (periostin)
- MME (membrane metalloendopeptidase)
- SFRP4 (secreted frizzled related protein 4)
- STEAP1 (STEAP family member 1)
- ANXA1 (annexin A1)
- LTF (lactotransferrin)
- COTL1 (coactosin like F-actin binding protein 1)
- RPS6KA1 (ribosomal protein S6 kinase A1)
- PROM1 (prominin 1)
- PFKM (phosphofructokinase, muscle)
- COL6A3 (collagen type VI alpha 3 chain)
- NEBL (nebulette)
- MLLT11 (MLLT11 transcription factor 7 cofactor)
- PECR (peroxisomal trans-2-enoyl-CoA reductase)
- SPON1 (spondin 1)
- XIST (X inactive specific transcript)
- TSPAN13 (tetraspanin 13)
- TGIF1 (TGFB induced factor homeobox 1)
- CCN2 (cellular communication network factor 2)
- SOX9 (SRY-box transcription factor 9)
- PDLIM1 (PDZ and LIM domain 1)
- AKAP12 (A-kinase anchoring protein 12)
- CERS6 (ceramide synthase 6)
- H1-0 (H1.0 linker histone)
- ADIPOQ (adiponectin, C1Q and collagen domain containing)
- CLDN3 (claudin 3)
- COL3A1 (collagen type III alpha 1 chain)
- RARRES1 (retinoic acid receptor responder 1)
- LUM (lumican)
- RAB11FIP2 (RAB11 family interacting protein 2)
- TUBA1A (tubulin alpha 1a)
- COL1A2 (collagen type I alpha 2 chain)
- KRT7 (keratin 7)
- ABCG1 (ATP binding cassette subfamily G member 1)
- GNG11 (G protein subunit gamma 11)
- HSPG2 (heparan sulfate proteoglycan 2)
- IER3 (immediate early response 3)
- SPON2 (spondin 2)
- SEL1L3 (SEL1L family member 3)
- CHAC1 (ChaC glutathione specific gamma-glutamylcyclotransferase 1)
- SRC (SRC proto-oncogene, non-receptor tyrosine kinase)
- TTC3 (tetratricopeptide repeat domain 3)
- PITPNC1 (phosphatidylinositol transfer protein cytoplasmic 1)
- CYB561 (cytochrome b561)
- COL5A2 (collagen type V alpha 2 chain)
- TNFAIP6 (TNF alpha induced protein 6)
- SULF1 (sulfatase 1)
- ZMAT3 (zinc finger matrin-type 3)
- FAM107A (family with sequence similarity 107 member A)
- CTBP2 (C-terminal binding protein 2)
- FABP4 (fatty acid binding protein 4)
- ICAM1 (intercellular adhesion molecule 1)
- CDKN1A (cyclin dependent kinase inhibitor 1A)
- ID2 (inhibitor of DNA binding 2)
- CDH11 (cadherin 11)
- RGS10 (regulator of G protein signaling 10)
- CXCL5 (C-X-C motif chemokine ligand 5)
- CYB5A (cytochrome b5 type A)
- AKR1C3 (aldo-keto reductase family 1 member C3)
- MLF1 (myeloid leukemia factor 1)

Down-regulated or lower (56):
GCH1, S100A2, PCLAF, PBX3, CA12, S100A7, EIF1AY, NUSAP1, EFEMP1, ZWINT, SPRR2B, NETO2, RRM2, DKK1, SPRR1A, DEFB1, S100A14, TYMS, SERPINA1, POLE2, GRWD1, KRT15, PTTG1, CXCL14, CRISP3,
S100A9, GINS2, VSNL1, MSLN, RHCG, CDC25A, SPRR3, KDM5D, RPS4Y1, MAP2K3, KRT13, FGG, PTPRZ1, DDX3Y, DLK1, PKP1, SELENOP, FGFR3, SPRR1B, CYP4B1, CCNA2, ACAT1, KRT6A, MRPL12, SCAND1,
PGAP3, CLCA2, KRT16, AKT1, SACM1L, C4BPA
